# LJP006 HS578T 3H-BMS-387032-0.04

Organism: Homo sapiens
Source: Enrichr library LINCS L1000 Chem Pert
Set type: genes differentially expressed after treatment with a drug or compound
Resource: https://clue.io/

Up-regulated or higher (41):
- NEBL (nebulette)
- TFPI2 (tissue factor pathway inhibitor 2)
- PCSK6 (proprotein convertase subtilisin/kexin type 6)
- C6orf62 (chromosome 6 open reading frame 62)
- SLC27A3 (solute carrier family 27 member 3)
- CHST15 (carbohydrate sulfotransferase 15)
- MSRB2 (methionine sulfoxide reductase B2)
- H2BC5 (H2B clustered histone 5)
- HBB (hemoglobin subunit beta)
- PAX8 (paired box 8)
- RETREG1 (reticulophagy regulator 1)
- S100A9 (S100 calcium binding protein A9)
- CD44 (CD44 molecule (IN blood group))
- METRN (meteorin, glial cell differentiation regulator)
- PLD3 (phospholipase D family member 3)
- ARHGAP29 (Rho GTPase activating protein 29)
- FABP7 (fatty acid binding protein 7)
- GMDS (GDP-mannose 4,6-dehydratase)
- MDFIC (MyoD family inhibitor domain containing)
- TPD52 (tumor protein D52)
- TM4SF1 (transmembrane 4 L six family member 1)
- COXFA4L2 (cytochrome c oxidase hypoxia associated subunit FA4L2)
- ANXA6 (annexin A6)
- VWA5A (von Willebrand factor A domain containing 5A)
- OPTN (optineurin)
- FBLN1 (fibulin 1)
- ME1 (malic enzyme 1)
- CAST (calpastatin)
- NEFH (neurofilament heavy chain)
- CAPG (capping actin protein, gelsolin like)
- NPY (neuropeptide Y)
- ALDOC (aldolase, fructose-bisphosphate C)
- SORD (sorbitol dehydrogenase)
- TNNT1 (troponin T1, slow skeletal type)
- CYP4B1 (cytochrome P450 family 4 subfamily B member 1)
- ITPR3 (inositol 1,4,5-trisphosphate receptor type 3)
- CFB (complement factor B)
- EMP3 (epithelial membrane protein 3 (MAM blood group))
- IMPA2 (inositol monophosphatase 2)
- COL3A1 (collagen type III alpha 1 chain)
- YWHAE (tyrosine 3-monooxygenase/tryptophan 5-monooxygenase activation protein epsilon)

Down-regulated or lower (47):
ADM AMIGO2 ATP8B1 BIK BTG1 CBR3 CDC25A CDK5R1 CHIC2 CKS2 CXCL12 DDIT4 DEFB1 DENND1B DEPP1 DLX2 DNAJB1 DSP DUSP2 FABP1 FOXG1 H2AX HILPDA HNRNPL HOXC6
JMJD6 JUN KDM3A LAMA3 MAFF MTF2 MYH10 NRN1 PCK1 RAP2B RBPJ RRM2 SCGB1D2 SERPINA1 SGK1 SLC20A1 SLC2A3 SLC38A2 TFAP2A TSC22D2 TSPAN7 VDR
